Organism: Mus musculus
Source: Enrichr library RNAseq Automatic GEO Signatures Mouse
Set type: genes differentially expressed between conditions of a GEO RNA-seq study

Up-regulated or higher (250):
Dusp16, Napsa, St8sia4, Washc2, Zmiz1, Bkgd, Pde7a, Rab31, Tut4, Irf8, Rhobtb2, Snx2, Ppp1cb, Irag2, Bmi1, Pde1b, Tbx19, H2-D1, Ctdsp1, Vpreb3, Igfbp4, Pnp, Kpna2, Samhd1, Ripor2,
Lpgat1, Trim26, Myom1, Spn, Tiam2, Bin1, Rpsa-ps10, Slco4a1, Ahcy, Lamp1, Ctsa, Emb, Rhoq, Gas2, Cep250, Ppfibp1, Stk11ip, Arhgap31, Aldh2, Trp53i11, Gm15501, Pip4k2a, Izumo1r, Pten, Ptk2b,
Arhgdib, Tmco4, A630001G21Rik, Plekho1, Bmal2, Nlrc5, Spred1, Cd37, Arl2bp, Ptpn22, Snx9, Hvcn1, Zhx2, H2-T27, Leprot, GM9864, Nedd9, C1galt1, Arpc1b, Zfp800, Dock10, Rapgef6, Blnk, Rnf216, Plcb2,
Cecr2, Ttll11, Tpm3, Adgrg1, Man1a, Etv6, Slc7a7, Tmf1, Mzb1, Myo5a, Tulp3, Rassf2, Cd79a, Slc16a6, Trim30a, Ehbp1l1, Prcp, Vma22, Ncf2, Rab3gap1, Inpp5d, Ikzf1, Noct, 2900026A02Rik, Chst3,
Grk2, Atad1, Wdr31, Adap1, Cers4, Plcg2, Prkcsh, Ttc39b, Slc44a2, Gna12, Ssh2, Zbtb18, Kctd12, Ppp1r18, Atp2b4, Erdr1x, Bcr, Camkk2, Vwa5a, Tor3a, Rmi2, Itga4, Nexn, Stk10, Cd84,
Ptpn6, Spred2, Ptpn18, Endod1, Adgrg3, Ephx1, Prkd3, Acss1, Chd7, Synj2, Raph1, Slamf6, Cnn3, Lgr5, Nab1, Rpl26, Tnfrsf19, Plxnb2, Igll1, C1qtnf6, Tulp4, Vcl, Trf, Runx3, Pkib,
Fam53b, Gnb4, Irf4, Cyfip1, Nphp1, Rplp0, Trip12, Myo1c, Wdfy1, Epb41l5, Ppm1e, Rab43, Cflar, Nup210, Zfp385a, Lyn, Mical1, Dusp6, Atp1b3, Tpm4, Rps2, Fam43a, Ybx3, Ppp1r16b, Chordc1,
Rpl15-ps6, Scmh1, Itpr1, Ccdc63, Jakmip1, Septin7, Vpreb1a, Nopchap1, Kri1, Ankrd28, Arhgap4, Fli1, Nkrf, Nckap1l, Baz1a, GM10040, Skil, Angptl2, 9930111J21Rik2, Elmo1, Sh3pxd2a, Rab29, Sh2b3, Susd1, Pea15a,
Arpc3, AC149090.1, Anks1, Gm4204, Tigd2, Pik3cd, Fuca2, Panx1, Ramp1, Ctse, Hdac5, Cxxc5, Iqgap2, Mfsd1, Ppip5k2, Rasgrp2, Ncf4, Qsox1, Pou2af1, Fam78a, Slc38a6, Sypl1, Als2, Ighm, Pde10a,
Syvn1, Celf2, Arl6ip5, Spcs3, Etv5, Elk3, Arpc2, Lrrk1, Pde2a, Arsb, Coro7, Jak1, Macroh2a1, Cst7, Rgl1, Scly, Dgkd, Sipa1, Nt5c2, Abcb1b, Ablim1, Tnfrsf13b, Gnas, Lef1, Cd22

Down-regulated or lower (250):
Notch3, Ms4a6b, Agtrap, Hmga1b, Mcat, Hexim1, Igf2r, Arvcf, Rpl8, Derl1, Tdg-ps2, Prr13, Lck, Anxa11, Fdx1, Gga1, Zfp783, Cdk1, Xrcc6, Akap12, Selplg, Ccdc134, Bmpr2, Bace1, Deptor,
Evi5, Gm11427, Rag1, Mief1, Capn5, Gm4631, Rxra, Pycr3, Clcn5, Lat, Fabp5, Rpl3-ps1, Zcchc24, Palm, Fads6, Grap2, Rps18-ps6, Scd2, H3f3b, Unc13d, Pakap, Satb1, Klhl8, Scrib, Efr3b,
Ptpn14, H2ax, Ndufb9, Zfp251, Chd2, Cd247, Nrarp, Desi1, Tars3, Actn1, Frs2, Shb, Ly6e, Zhx3, Gm8210, Gm15772, Tmcc3, Prdm2, Podnl1, Mx1, Flna, Pkn3, Med30, Sub1, Myc,
Adcy6, Prkca, Slc25a23, Ttll12, Lrp5, Nedd4, Zfp703, Sh3bp1, Racgap1, Bub1b, Gm4924, Hnrnpll, Aco2, Faah, 2210418O10Rik, Agrn, Tgfbr1, Smo, Camk2g, Bst1, Mbp, Chchd5, Hdac1-ps, Rpl37, Hacl2,
Skp1, Bcl11b, Hdac7, Golm2, Dtx1, Gm13841, Gm10709, Ccdc18, Ank3, Arpp21, Ptcra, Senp2, Acadvl, Trabd, Tln2, Tapt1, Rps2-ps10, Fnip2, Ipo9, Ntaq1, Alg11, Them6, Gm14681, Gpx4, Lgals3bp,
Prkaa1, Skp2, Stxbp5, Mical3, Rapgef2, Zfp7, Gm12191, Gm14391, Il12rb2, Rabgap1l, Rps6kl1, Dynlt1b, Cenpv, Lig4, Bmp7, Ston2, Ephb4, Ppm1h, Ankrd27, Npepl1, Afdn, Gfus, Kpna2rt, Polr2k, Slit1,
Reep5, Gm21596, Hmgcs2, Fbxo22, Dzip1, Sbf2, Pla2g6, Cry2, Gm6166, Cox6c, Rexo1, Rps26, Btbd2, Fkbp5, Rpl15-ps3, Nt5dc2, Thy1, Ssbp3, Evpl, Rps8, Eif3l, Ankrd46, Lta4h, Creg1, Zfp966,
Tspan31, Atxn10, Marchf8, Tmem184b, Mpzl1, Vat1, Pmm1, Rbm7, Slc66a3, Dhcr24, E2f6, RP24-560O24.2, Cdk5rap3, Nmrk1, Tcf12, Eny2, 1700025G04Rik, Nrp1, Plin3, Fam169b, Cd3d, Sqle, Rap1gap2, Cpsf4l, Cbx6,
Ptov1, RP23-179K7.3, Plec, Slc29a3, Celsr1, Pycr2, Hnrnph3, Slc16a5, Eif3d, Lgals1, Fam91a1, C2cd2, Id2, Trbc2, Gtpbp1, Xlr4b, Mtf2, Atp1a3, Mroh1, Tcf7, Cd3e, Ago2, Ahnak, Notch1, Fubp3,
Kif7, Adcy3, Serinc3, Zhx1, Hemgn, Nt5dc3, Aldh1b1, Rab11fip1, Il15ra, Hdgfl3, Stk3, Mtch1, Tap2, Gm4366, Nol12, Hdac6, Gsta4, Elfn2, Zdhhc8, Zwint, Tonsl, Tjp3, Aak1, Col20a1, Neu3

Set: Miz1 Location 70Z P6D4 GSE57694 1
Study: GSE57694
